Organism: Homo sapiens
Source: Harmonizome dataset NIBR DRUG-seq U2OS MoA Box Gene Expression Profiles
Set type: drug perturbation
Association: gene-drug perturbation associations by differential expression of gene following drug perturbation
Measurement: gene expression by RNA-seq

Increased expression (113):
- RPLP2 (ribosomal protein lateral stalk subunit P2)
- FAU (FAU ubiquitin like and ribosomal protein S30 fusion)
- C19orf33 (chromosome 19 open reading frame 33)
- RPS10 (ribosomal protein S10)
- NAA38 (N-alpha-acetyltransferase 38, NatC auxiliary subunit)
- RPL36 (ribosomal protein L36)
- S100A2 (S100 calcium binding protein A2)
- LGALS1 (galectin 1)
- MRPL14 (mitochondrial ribosomal protein L14)
- UQCR11 (ubiquinol-cytochrome c reductase, complex III subunit XI)
- RPS3 (ribosomal protein S3)
- ELOB (elongin B)
- S100A6 (S100 calcium binding protein A6)
- RPS27 (ribosomal protein S27)
- RPS26 (ribosomal protein S26)
- COX6B1 (cytochrome c oxidase subunit 6B1)
- RPL35 (ribosomal protein L35)
- NDUFA11 (NADH:ubiquinone oxidoreductase subunit A11)
- RPS15 (ribosomal protein S15)
- BOLA2B (bolA family member 2B)
- LAMTOR4 (late endosomal/lysosomal adaptor, MAPK and MTOR activator 4)
- COX7A2 (cytochrome c oxidase subunit 7A2)
- RPS9 (ribosomal protein S9)
- RPL28 (ribosomal protein L28)
- MRPL41 (mitochondrial ribosomal protein L41)
- COX8A (cytochrome c oxidase subunit 8A)
- COX5B (cytochrome c oxidase subunit 5B)
- NDUFB11 (NADH:ubiquinone oxidoreductase subunit B11)
- LAMTOR2 (late endosomal/lysosomal adaptor, MAPK and MTOR activator 2)
- RPL13A (ribosomal protein L13a)
- RPL18A (ribosomal protein L18a)
- RPL18 (ribosomal protein L18)
- SSR4 (signal sequence receptor subunit 4)
- RPS18 (ribosomal protein S18)
- NDUFB7 (NADH:ubiquinone oxidoreductase subunit B7)
- LSM7 (LSM7 homolog, U6 small nuclear RNA and mRNA degradation associated)
- RPS16 (ribosomal protein S16)
- NDUFAF8 (NADH:ubiquinone oxidoreductase complex assembly factor 8)
- ATOX1 (antioxidant 1 copper chaperone)
- RPL30 (ribosomal protein L30)
- DPM3 (dolichyl-phosphate mannosyltransferase subunit 3, regulatory)
- NDUFB9 (NADH:ubiquinone oxidoreductase subunit B9)
- DDTL (D-dopachrome tautomerase like)
- UQCC2 (ubiquinol-cytochrome c reductase complex assembly factor 2)
- TSTD1 (thiosulfate sulfurtransferase like domain containing 1)
- POLR2F (RNA polymerase II, I and III subunit F)
- RPL35A (ribosomal protein L35a)
- RPL32 (ribosomal protein L32)
- PFDN5 (prefoldin subunit 5)
- POLR2L (RNA polymerase II, I and III subunit L)
- MRPL52 (mitochondrial ribosomal protein L52)
- GSTO1 (glutathione S-transferase omega 1)
- NDUFC2 (NADH:ubiquinone oxidoreductase subunit C2)
- RPS5 (ribosomal protein S5)
- NDUFA3 (NADH:ubiquinone oxidoreductase subunit A3)
- ANAPC11 (anaphase promoting complex subunit 11)
- BLOC1S1 (biogenesis of lysosomal organelles complex 1 subunit 1)
- RPL7A (ribosomal protein L7a)
- RPL41 (ribosomal protein L41)
- RNF181 (ring finger protein 181)
- COX6A1 (cytochrome c oxidase subunit 6A1)
- A1BG (alpha-1-B glycoprotein)
- RNASEH2C (ribonuclease H2 subunit C)
- RPL37A (ribosomal protein L37a)
- PTRHD1 (peptidyl-tRNA hydrolase domain containing 1)
- ATP5MF (ATP synthase membrane subunit f)
- NDUFA13 (NADH:ubiquinone oxidoreductase subunit A13)
- ZNHIT1 (zinc finger HIT-type containing 1)
- C12orf57 (chromosome 12 open reading frame 57)
- S100A9 (S100 calcium binding protein A9)
- MAST4 (microtubule associated serine/threonine kinase family member 4)
- ZNF593 (zinc finger protein 593)
- NDUFA2 (NADH:ubiquinone oxidoreductase subunit A2)
- LAGE3 (L antigen family member 3)
- NDUFB10 (NADH:ubiquinone oxidoreductase subunit B10)
- ZNF90 (zinc finger protein 90)
- UQCR10 (ubiquinol-cytochrome c reductase, complex III subunit X)
- SEC61B (SEC61 translocon subunit beta)
- UBC (ubiquitin C)
- POLR2I (RNA polymerase II subunit I)
- BLVRB (biliverdin reductase B)
- SNRPD2 (small nuclear ribonucleoprotein D2 polypeptide)
- TMEM258 (transmembrane protein 258)
- CENPX (centromere protein X)
- RPS7 (ribosomal protein S7)
- NDUFA7 (NADH:ubiquinone oxidoreductase subunit A7)
- UBA52 (ubiquitin A-52 residue ribosomal protein fusion product 1)
- PSMB3 (proteasome 20S subunit beta 3)
- RPL37 (ribosomal protein L37)
- NF2 (NF2, moesin-ezrin-radixin like (MERLIN) tumor suppressor)
- PHPT1 (phosphohistidine phosphatase 1)
- PSMB6 (proteasome 20S subunit beta 6)
- TFDP1 (transcription factor Dp-1)
- MTLN (mitoregulin)
- RPL34 (ribosomal protein L34)
- TRAPPC2L (trafficking protein particle complex subunit 2L)
- ROMO1 (reactive oxygen species modulator 1)
- MZT2A (mitotic spindle organizing protein 2A)
- ECI1 (enoyl-CoA delta isomerase 1)
- GSTP1 (glutathione S-transferase pi 1)
- SEM1 (SEM1 26S proteasome subunit)
- RPL27 (ribosomal protein L27)
- RPP21 (ribonuclease P subunit p21)
- TALDO1 (transaldolase 1)
- RPS17 (ribosomal protein S17)
- YIF1B (Yip1 interacting factor homolog B, membrane trafficking protein)
- MZT2B (mitotic spindle organizing protein 2B)
- POLR2J (RNA polymerase II subunit J)
- NDUFB1 (NADH:ubiquinone oxidoreductase subunit B1)
- RPL15 (ribosomal protein L15)
- NBEAL1 (neurobeachin like 1)
- NME1 (NME/NM23 nucleoside diphosphate kinase 1)
- CISD3 (CDGSH iron sulfur domain 3)

Decreased expression (28):
- NFKBIA (NFKB inhibitor alpha)
- RXYLT1 (ribitol xylosyltransferase 1)
- RBPJ (recombination signal binding protein for immunoglobulin kappa J region)
- LRRC37B (leucine rich repeat containing 37B)
- TOR1B (torsin family 1 member B)
- RPL11 (ribosomal protein L11)
- TARDBP (TAR DNA binding protein)
- STYXL1 (serine/threonine/tyrosine interacting like 1)
- MYL6 (myosin light chain 6)
- GFM2 (GTP dependent ribosome recycling factor mitochondrial GFM2)
- ALDH9A1 (aldehyde dehydrogenase 9 family member A1)
- INTS4 (integrator complex subunit 4)
- ZSCAN29 (zinc finger and SCAN domain containing 29)
- KIF5B (kinesin family member 5B)
- CDC20 (cell division cycle 20)
- ERGIC2 (ERGIC and golgi 2)
- SAV1 (salvador family WW domain containing protein 1)
- RNF11 (ring finger protein 11)
- COL1A1 (collagen type I alpha 1 chain)
- LRRN1 (leucine rich repeat neuronal 1)
- CDC42BPA (CDC42 binding protein kinase alpha)
- DNAJC5 (DnaJ heat shock protein family (Hsp40) member C5)
- ACTG1 (actin gamma 1)
- FRMD5 (FERM domain containing 5)
- WTAP (WT1 associated protein)
- PPDPF (pancreatic progenitor cell differentiation and proliferation factor)
- CMTM3 (CKLF like MARVEL transmembrane domain containing 3)
- MCM3 (minichromosome maintenance complex component 3)

Gene list: BD-33-HT38_1uM
Dose=1uM, Epacadostat, Highly Potent and Selective Indoleamine-2,3-dioxygenase 1 (IDO1) Inhibitor for Immunooncolog;Epacadostat is an investigational cancer drug.[1] Epacadostat is an inhibitor of indoleamine 2,3-dioxygenase-1) (IDO1).[1][2] targeting IDO1 (Novartis, 135564890)
Link: https://pubchem.ncbi.nlm.nih.gov/compound/135564890
